Set: GSE122711_2_v_0_mpc1_mouse
Species: Mus musculus (genes given as human orthologs)
Database: Harmonizome dataset RummaGEO Gene Perturbation Signatures
Description: wt cd4 rep strain c57bl/6 spleen cell mpc1 fl/fl cd3+ cd4+ facs sorted splenocytes vs ko cd4 rep strain c57bl/6 spleen cell vav cre mpc1 fl/fl cd3+ cd4+ facs sorted splenocytes (RummaGEO, )
Study: GSE122711
Link: https://rummageo.com/term-search?q=GSE122711
Set type: gene perturbation
Association: gene-gene perturbation associations by differential expression of genes across RNA-seq samples from NCBI GEO
Measurement: gene expression by RNA-seq

Increased expression (36):
- CPD (carboxypeptidase D)
- AARS1 (alanyl-tRNA synthetase 1)
- MAPKAPK2 (MAPK activated protein kinase 2)
- RNF4 (ring finger protein 4)
- VASN (vasorin)
- FYB1 (FYN binding protein 1)
- SLC18A1 (solute carrier family 18 member A1)
- XPO6 (exportin 6)
- FLII (FLII actin remodeling protein)
- HIPK2 (homeodomain interacting protein kinase 2)
- PHLDA3 (pleckstrin homology like domain family A member 3)
- AKNA (AT-hook transcription factor)
- GPR55 (G protein-coupled receptor 55)
- ATF6 (activating transcription factor 6)
- RND2 (Rho family GTPase 2)
- UMPS (uridine monophosphate synthetase)
- SLC38A10 (solute carrier family 38 member 10)
- EHMT2 (euchromatic histone lysine methyltransferase 2)
- GPR68 (G protein-coupled receptor 68)
- CISH (cytokine inducible SH2 containing protein)
- COMMD10 (COMM domain containing 10)
- GAA (alpha glucosidase)
- SNAPC4 (small nuclear RNA activating complex polypeptide 4)
- LRP10 (LDL receptor related protein 10)
- ABR (ABR activator of RhoGEF and GTPase)
- NIPAL4 (NIPA like domain containing 4)
- CLSTN1 (calsyntenin 1)
- RALGDS (ral guanine nucleotide dissociation stimulator)
- TGFB1 (transforming growth factor beta 1)
- MOV10 (Mov10 RNA helicase)
- AP3D1 (adaptor related protein complex 3 subunit delta 1)
- COMMD5 (COMM domain containing 5)
- AHDC1 (AT-hook DNA binding motif containing 1)
- PMEPA1 (prostate transmembrane protein, androgen induced 1)
- ST3GAL1 (ST3 beta-galactoside alpha-2,3-sialyltransferase 1)
- PFKP (phosphofructokinase, platelet)

Decreased expression (62):
- AP5M1 (adaptor related protein complex 5 subunit mu 1)
- FBXO17 (F-box protein 17)
- SCP2 (sterol carrier protein 2)
- GRID2IP (Grid2 interacting protein)
- AGBL3 (AGBL carboxypeptidase 3)
- NACC2 (NACC family member 2)
- SRSF1 (serine and arginine rich splicing factor 1)
- IL36R (interleukin 36 receptor)
- ATG14 (autophagy related 14)
- FAM204A (family with sequence similarity 204 member A)
- BEND7 (BEN domain containing 7)
- AP3M1 (adaptor related protein complex 3 subunit mu 1)
- IRF6 (interferon regulatory factor 6)
- ATE1 (arginyltransferase 1)
- GTF2I (general transcription factor IIi)
- WDR12 (WD repeat domain 12)
- FASLG (Fas ligand)
- ARL14EP (ARF like GTPase 14 effector protein)
- CD8B (CD8 subunit beta)
- CPEB3 (cytoplasmic polyadenylation element binding protein 3)
- POT1 (protection of telomeres 1)
- CAND1 (cullin associated and neddylation dissociated 1)
- RERE (arginine-glutamic acid dipeptide repeats)
- NUMB (NUMB endocytic adaptor protein)
- TAPT1 (transmembrane anterior posterior transformation 1)
- ITGA6 (integrin subunit alpha 6)
- UNC5CL (unc-5 family C-terminal like)
- SPATS2L (spermatogenesis associated serine rich 2 like)
- GABRR2 (gamma-aminobutyric acid type A receptor subunit rho2)
- ARGLU1 (arginine and glutamate rich 1)
- PCGF5 (polycomb group ring finger 5)
- HNRNPU (heterogeneous nuclear ribonucleoprotein U)
- MPC1 (mitochondrial pyruvate carrier 1)
- KCNJ16 (potassium inwardly rectifying channel subfamily J member 16)
- GMFB (glia maturation factor beta)
- APPL2 (adaptor protein, phosphotyrosine interacting with PH domain and leucine zipper 2)
- SMAD4 (SMAD family member 4)
- FAM135A (family with sequence similarity 135 member A)
- NAA30 (N-alpha-acetyltransferase 30, NatC catalytic subunit)
- ADH1C (alcohol dehydrogenase 1C (class I), gamma polypeptide)
- MYO10 (myosin X)
- LUC7L3 (LUC7 like 3 pre-mRNA splicing factor)
- TRNT1 (tRNA nucleotidyl transferase 1)
- IGSF23 (immunoglobulin superfamily member 23)
- PAX1 (paired box 1)
- CERS6 (ceramide synthase 6)
- SELENOP (selenoprotein P)
- SH3D19 (SH3 domain containing 19)
- SPACA1 (sperm acrosome associated 1)
- UGCG (UDP-glucose ceramide glucosyltransferase)
- MOSPD1 (motile sperm domain containing 1)
- ZNF354C (zinc finger protein 354C)
- RASGRP1 (RAS guanyl releasing protein 1)
- ZNF503 (zinc finger protein 503)
- DYNC1LI2 (dynein cytoplasmic 1 light intermediate chain 2)
- CD2AP (CD2 associated protein)
- LEF1 (lymphoid enhancer binding factor 1)
- ARHGAP29 (Rho GTPase activating protein 29)
- SIAH1 (siah E3 ubiquitin protein ligase 1)
- TMCC3 (transmembrane and coiled-coil domain family 3)
- ATXN7L3B (ataxin 7 like 3B)
- TSPYL4 (TSPY like 4)
